# Motesanib

Organism: Homo sapiens
Source: Enrichr library LINCS L1000 Chem Pert Consensus Sigs
Set type: genes differentially expressed after treatment with a drug or compound
Resource: https://maayanlab.cloud/sigcom-lincs/#/Download

Up-regulated or higher (248):
ACP5 ADD3 ADH5 ADORA2B ADSL AK4 ALDH1A2 ALDH1A3 AOC1 AQP3 ARG1 ATF3 ATOX1 ATP10B BCAS2 BCHE BCL2A1 BDH2 BHLHE41 BRCA1 BTG3 CALML3 CALML5 CCDC85B CD59
CD69 CDC45 CEACAM5 CEACAM6 CEACAM7 CHST2 CLCA4 CLDN8 CLTB CMTM6 COPS4 COQ2 COX7B CSRP2 CSTA CXCL12 CXCL14 CXCL3 CXCL8 CYCS DAXX DCT DCTPP1 DCUN1D4 DEFB1
DEGS1 DHRS9 DIO2 DLK1 DLX2 DTL EAPP ECI2 ECM1 EFNB2 EGR3 EHF EIF4E EIF4EBP1 ENOPH1 ERGIC2 FABP1 FABP5 FABP7 FAH FAM162A FAR2 FERMT1 FOSL1 FOXF1
FOXG1 FXN GABRP GALNT6 GAR1 GEM GINS2 GLTP GREM1 GSTO1 GUK1 GYPC HAT1 HDGFL3 HEPH HEY1 HIGD1A HMBS HMGA1 HPGD HSD11B2 HTRA1 ICAM2 ID3 ID4
IDH2 IER3 IFI16 IFRD2 IFT27 IL1RN IL7R INTS3 ITGB3BP IVNS1ABP JCHAIN KCNJ2 KCNN4 KLF4 KLRB1 KRT1 KRT15 KRT20 KRT5 LEF1 LOXL2 LRP4 LSM2 LSM6 LTF
LXN LY6D LYRM4 MAFF MAPKAPK5 MARCKS MARCKSL1 MCUR1 MDK MLF1 MLLT11 MOXD1 MPHOSPH6 MRPL40 MRPS18A MSN NAB1 NEBL NES NHP2 NMU NOP16 NR2F1 NREP NSG1
NUCKS1 NUP37 NVL NXT1 OLFM4 PADI2 PAK1IP1 PAQR3 PDCD10 PDE4B PDGFD PDLIM4 PHLDA1 PIK3C2B PITPNC1 PKIA PLAC8 PLAT PLBD1 PLGRKT PLIN2 PLPP3 POLE2 POLR3G POPDC3
PRDX2 PRKD3 PTCH1 PTX3 RCAN1 RCN1 RGS1 RGS4 RIPK4 RNASEH2A RPA3 RPIA RPL26L1 RPP30 RPP40 S100A12 S100A7 S100A8 S100A9 S100P SAMSN1 SATB2 SERPINB5 SFRP1 SKP1
SLC12A2 SLC26A2 SLC26A3 SLC39A8 SLCO1B3 SLIRP SNRPD3 SNRPE SNRPF SNRPG SOSTDC1 SOX9 SPARC SPINK5 SPRY1 SPRY2 SRGN SSBP1 STAP2 STK10 STN1 SUCLG2 TDP1 THYN1 TIMM8A
TIMM8B TIPIN TMEM45A TNFAIP6 TNFSF10 TOR3A TRIB2 TSNAX TSPO TUBA4A TUBB2A TXNDC9 TYRP1 UBE2E1 UBE2E3 UFSP2 UROD VIM VPS37B VRK1 WWTR1 ZFP36L1 ZNF140

Down-regulated or lower (245):
ABCA5, ABCC2, ABHD4, ACACA, ACSL1, ADCY1, ADCY9, ADGRF5, ADH1B, ADIPOQ, ADIPOR2, AHNAK, AKAP9, AKR1C1, AKR1C2, AKR1C3, ALDH1A1, AMOTL2, ANGPT1, ANKRD10, ANKRD12, ANKRD36, AOC3, APLP2, APOB,
ARHGAP17, ARPP19, ASPN, ASS1, ATP6AP1, ATP9A, BASP1, BCAM, BMP4, C1QB, CADM1, CD163, CD302, CD46, CDIPT, CDK19, CERS2, CES1, CGA, CHGB, CITED2, CLCN6, CLDN1, CLTC, CLU,
CNOT4, COBL, COL2A1, COMP, COPA, CPD, CREB3L2, CSAD, CUX1, CX3CR1, CYP1B1, DAPK1, DEPP1, DIO1, DNAJB2, DNAJC6, DPP4, DRAM1, DTX4, EDEM1, EFEMP1, EFNA1, EFR3A, EGFL6, ELMO1,
F13A1, FBN2, FBXO2, FGB, FGG, FLNB, FN1, FNBP1, FOXD1, FRY, GAB2, GADD45B, GANAB, GAS6, GATA3, GLUL, GNAI1, GOLGA8A, GOLGA8H, GRIA2, GRK5, GSTA1, HERC1, HERPUD1, HOXC6,
HSPA1A, HSPA6, HTATIP2, HYOU1, IGF2R, IRS2, JAK1, KDELR1, KDM5D, KIF1B, KRT19, L1CAM, LAIR1, LIPE, LMO3, LPCAT1, LPIN1, MAN1A1, MAP7, MBOAT7, ME1, MEIS1, MFAP5, MGP, MINDY1,
MKNK1, MS4A6A, MTUS1, NBPF10, NCKAP1L, NDFIP1, NDRG1, NFATC3, NHERF1, NOTCH2, NOTCH2NLA, NOTCH3, NPC1, NPIPA1, NPIPB3, NRCAM, NUPR1, NUSAP1, OBSL1, OLFM1, OPN3, OSBPL1A, P4HB, P4HTM, PAFAH1B1,
PAK1, PAN2, PARP6, PDXDC1, PDZK1, PGD, PIAS1, PILRB, PLAAT3, PLK2, PLOD2, PLXNA3, PPFIA1, PPL, PPP1R1A, PRPF8, PTGER3, RABAC1, RALGPS1, RBP4, RERE, RHOD, RNF103, RPA1, RSRP1,
RTN3, RXRA, S100A10, SCD, SEC16A, SECISBP2L, SELENOP, SERPING1, SETD2, SETDB1, SFTPB, SFTPC, SH3BP4, SIDT2, SIRPA, SLC19A3, SLC1A3, SLC2A5, SLC31A2, SLC38A2, SLC39A6, SLC46A3, SLC4A2, SLC7A7, SMAD4,
SND1, SNX1, SOD2, SPAG9, SPEN, SPINK1, SPINK2, SQLE, SREBF1, ST14, STX3, SULF1, SULT1C2, SUSD6, SYBU, SYNE2, TAGLN, TCAF1, TENT5A, TGM2, THSD7A, TLR2, TMCC1, TMEM135, TNFRSF11B,
TNS1, TPD52L1, TPP1, TRAM1, TSC1, TTC39A, TULP4, TUT4, UBE2A, UBR4, USP7, VAV3, VPS4B, VSIG4, VTCN1, VTN, WASHC4, ZC3H11A, ZDHHC11, ZFP36
